Set: FGF4
Species: Homo sapiens
Database: Harmonizome dataset CM4AI KOLF21J CRISPRi Gene Perturbation Atlas
Description: fibroblast growth factor 4. The protein encoded by this gene is a member of the fibroblast growth factor (FGF) family. FGF family members possess broad mitogenic and cell survival activities and are involved in a variety of biological processes including embryonic development, cell growth, morphogenesis, tissue repair, tumor growth and invasion. This gene was identified by its oncogenic transforming activity. This gene and FGF3, another oncogenic growth factor, are located closely on chromosome 11. Co-amplification of both genes was found in various kinds of human tumors. Studies on the mouse homolog suggested a function in bone morphogenesis and limb development through the sonic hedgehog (SHH) signaling pathway. [provided by RefSeq, Jul 2008] (NCBI Entrez Gene Database, 2249)
Set type: gene perturbation
Association: gene-gene perturbation associations by differential expression of gene A following perturbation of gene B
Measurement: gene expression by RNA-seq

Increased expression (278):
PVRIG, NXPH4, PGAM4, ADRB2, MUC6, DCAF4L1, PCDHGB3, MYBPC3, CCDC63, TKTL1, GRIA2, ASPG, DIRAS2, PRELP, IL22RA1, FPR1, RAET1E, NTRK1, NDRG1, TMPRSS11D, PLEKHG7, ASB15, SLC6A7, GPR52, SCN2B,
OR52A5, ASPDH, SHCBP1L, MYOM2, UBE2U, HLA-DPA1, TMC2, AIPL1, ITIH2, KCNU1, RTP3, GAD1, PMCH, BTBD19, SNAI2, SPDEF, APOA1, PRDM13, OXT, GCKR, CXCL1, GUCY2D, C1orf141, HCST, C9orf152,
RABGAP1L, PARP10, UMODL1, TSPAN1, DPPA3, HBB, SPINT4, ZNF436, LOC114841035, FAM240B, SMIM36, FYB1, ANGPTL8, NFIX, PSPN, OR10H1, ACER1, RSBN1L, FRG2C, CEACAM8, IFIT1B, CCN5, CABCOCO1, SPATA31H1, DUSP13B,
H3C13, H3-7, H3C14, EZHIP, IHO1, CFAP276, MEIOSIN, DEFB131B, ATP5MGL, CFAP100, TMEM40, ZNF445, TSPAN8, SH3TC2, PGC, TLR8, GGACT, AMHR2, FCGR2A, SCN10A, OR8D4, CLDN9, TFPI, DMP1, OAS3,
KLRF1, C1QTNF1, RTL1, OR52E6, SLC22A8, MLANA, TUBA4B, DLK2, ABHD15, PTH, PGA3, OPLAH, NPFF, ZIK1, ACTL10, ZMYND15, TTC9B, TSLP, HHATL, OR2V2, CXCR5, GCOM1, KLF1, WFDC1, PLET1,
CLEC4D, COX6A2, RSPH10B, RESP18, BTNL9, ONECUT3, HS3ST6, FNDC8, MYF5, CTF1, KRTAP5-11, ARHGAP20, DNAJB13, OR56A4, TESPA1, HSD17B13, OTC, SHISA8, ALOXE3, CDH22, GCGR, CLEC1A, HMGB4, LDLRAD2, NMBR,
ABLIM3, CITED1, ADCY4, HLA-DMB, TEX29, SLC17A6, CFI, CTSS, PPP1R14D, CATIP, CHRNA6, ITGA10, CFAP61, ITGB7, PLCL1, TG, CDH17, USP11, PRH2, GPR61, SLC36A2, HTR4, VTCN1, POTEJ, CMPK2,
CARNS1, IL37, IL33, TECRL, CEACAM21, KCNK15, NPAS4, TEX36, LANCL3, KCNH3, SLX1A, F2, COL22A1, GLT6D1, ANGPTL3, ABCA10, ANKRD33, SGK2, ACSM1, RHAG, CACNG3, ISCA1, OR2H2, WNT3, RGPD6,
CCDC175, ADGRL4, SPATC1, PAQR6, METTL9, MELK, NPAS2, GFRA2, COQ10B, RUNX2, XPO4, GRIA3, RC3H1, GSTM4, TLL2, DOCK9, TMEM184A, ADAMTS18, NPSR1, CHD2, AASS, KBTBD12, CDC7, POLN, ACAP3,
TSSK3, LRRFIP1, NSUN3, CACNA1D, SLC51A, CELF1, TGM2, EFCAB5, PDE7A, TRIOBP, CNOT8, SH2D4A, SUDS3, DRAXIN, DUSP4, SESN1, SNX8, HCFC1R1, ETNK1, DSC3, NAGA, LMO3, PCDH15, GHRL, GDI1,
PDLIM5, MANBA, AGBL5, PACSIN3, ZNF184, EML3, CD248, TFB1M, VAPB, TMTC2, PLCL2, XRCC4, CKAP2L, ERCC6, TSLIG3B, MDFIC, EP300, CASK, PPP1CC, CLTC, RBAK, RRAS2, ANLN, MAGEA4, TAS2R20,
VILL, NEURL2, FAM133A

Decreased expression (118):
- IGFL3 (IGF like family member 3)
- ZAN (zonadhesin)
- CLDN23 (claudin 23)
- ZNF862 (zinc finger protein 862)
- STAB2 (stabilin 2)
- ALAS2 (5'-aminolevulinate synthase 2)
- SPTBN5 (spectrin beta, non-erythrocytic 5)
- OR56A3 (olfactory receptor family 56 subfamily A member 3)
- EDN1 (endothelin 1)
- CDC20B (cell division cycle 20B)
- NDP (norrin cystine knot growth factor NDP)
- DGCR6 (DiGeorge syndrome critical region gene 6)
- NBPF14 (NBPF member 14)
- AZIN2 (antizyme inhibitor 2)
- LAMP5 (lysosome associated membrane protein 5)
- DISP2 (dispatched RND transporter family member 2)
- NR1H4 (nuclear receptor subfamily 1 group H member 4)
- COL7A1 (collagen type VII alpha 1 chain)
- EPHB3 (EPH receptor B3)
- FAM161B (FAM161 centrosomal protein B)
- ATP9A (ATPase phospholipid transporting 9A)
- FLNC (filamin C)
- ACOT6 (acyl-CoA thioesterase 6)
- PADI4 (peptidyl arginine deiminase 4)
- GREM2 (gremlin 2, DAN family BMP antagonist)
- RNASE4 (ribonuclease A family member 4)
- PCDHA6 (protocadherin alpha 6)
- PTPN7 (protein tyrosine phosphatase non-receptor type 7)
- C1QTNF9B (C1q and TNF related 9B)
- BATF3 (basic leucine zipper ATF-like transcription factor 3)
- INKA1 (inka box actin regulator 1)
- EPHA5 (EPH receptor A5)
- MAT1A (methionine adenosyltransferase 1A)
- GPRASP3 (G protein-coupled receptor associated sorting protein family member 3)
- C11orf42 (chromosome 11 open reading frame 42)
- DAPL1 (death associated protein like 1)
- CLEC4A (C-type lectin domain family 4 member A)
- EGR2 (early growth response 2)
- LOXHD1 (lipoxygenase homology PLAT domains 1)
- ABI3 (ABI family member 3)
- SPATA45 (spermatogenesis associated 45)
- CHCT1 (CHD1 helical C-terminal domain containing 1)
- CFP (complement factor properdin)
- NR2E3 (nuclear receptor subfamily 2 group E member 3)
- CTU2 (cytosolic thiouridylase subunit 2)
- RECQL5 (RecQ like helicase 5)
- PKIB (cAMP-dependent protein kinase inhibitor beta)
- ZNF419 (zinc finger protein 419)
- ZNF493 (zinc finger protein 493)
- MZT2A (mitotic spindle organizing protein 2A)
- CCDC82 (coiled-coil domain containing 82)
- ZNF501 (zinc finger protein 501)
- RLN2 (relaxin 2)
- CRYZ (crystallin zeta)
- ACACB (acetyl-CoA carboxylase beta)
- FAM177A1 (family with sequence similarity 177 member A1)
- BCL2L10 (BCL2 like 10)
- COX4I1 (cytochrome c oxidase subunit 4I1)
- CHAF1B (chromatin assembly factor 1 subunit B)
- CBLL1 (Cbl proto-oncogene like 1)
- BID (BH3 interacting domain death agonist)
- NANOG (Nanog homeobox)
- ZNF839 (zinc finger protein 839)
- SWT1 (SWT1 RNA endoribonuclease homolog)
- CSNK2B (casein kinase 2 beta)
- SHISAL2B (shisa like 2B)
- PYGL (glycogen phosphorylase L)
- MIX23 (mitochondrial matrix import factor 23)
- MTHFD2L (methylenetetrahydrofolate dehydrogenase (NADP+ dependent) 2 like)
- MSS51 (MSS51 mitochondrial translational activator)
- KLK8 (kallikrein related peptidase 8)
- ST3GAL4 (ST3 beta-galactoside alpha-2,3-sialyltransferase 4)
- MTCH2 (mitochondrial carrier 2)
- ZBTB47 (zinc finger and BTB domain containing 47)
- FOXL2 (forkhead box L2)
- ATRN (attractin)
- CLIP2 (CAP-Gly domain containing linker protein 2)
- ARFRP1 (ARF related protein 1)
- AK2 (adenylate kinase 2)
- CAMK2G (calcium/calmodulin dependent protein kinase II gamma)
- ASAP1 (ArfGAP with SH3 domain, ankyrin repeat and PH domain 1)
- LONP1 (lon peptidase 1, mitochondrial)
- TMEM266 (transmembrane protein 266)
- HNF4G (hepatocyte nuclear factor 4 gamma)
- TMEM41B (transmembrane protein 41B)
- EVC2 (EvC ciliary complex subunit 2)
- CLIP3 (CAP-Gly domain containing linker protein 3)
- GPR82 (G protein-coupled receptor 82)
- TYMP (thymidine phosphorylase)
- ITPKC (inositol-trisphosphate 3-kinase C)
- TBKBP1 (TBK1 binding protein 1)
- PYGM (glycogen phosphorylase, muscle associated)
- SEPTIN4 (septin 4)
- TCP11L2 (t-complex 11 like 2)
- VENTX (VENT homeobox)
- HSPA1A (heat shock protein family A (Hsp70) member 1A)
- RUFY3 (RUN and FYVE domain containing 3)
- PRKCI (protein kinase C iota)
- ST8SIA5 (ST8 alpha-N-acetyl-neuraminide alpha-2,8-sialyltransferase 5)
- HSD17B6 (hydroxysteroid 17-beta dehydrogenase 6)
- FOXJ2 (forkhead box J2)
- DBI (diazepam binding inhibitor, acyl-CoA binding protein)
- TUBG1 (tubulin gamma 1)
- SMAP2 (small ArfGAP2)
- ECH1 (enoyl-CoA hydratase 1)
- PSMA2 (proteasome 20S subunit alpha 2)
- CHRM3 (cholinergic receptor muscarinic 3)
- ADAMTS20 (ADAM metallopeptidase with thrombospondin type 1 motif 20)
- RHBDD3 (rhomboid domain containing 3)
- MAOA (monoamine oxidase A)
- MCL1 (MCL1 apoptosis regulator, BCL2 family member)
- CCNK (cyclin K)
- NUDT16L1 (nudix hydrolase 16 like 1)
- DYRK2 (dual specificity tyrosine phosphorylation regulated kinase 2)
- ROR2 (ROR family WNT receptor 2)
- TCEAL5 (transcription elongation factor A like 5)
- RNF181 (ring finger protein 181)
- ENTPD5 (ectonucleoside triphosphate diphosphohydrolase 5)
